# CB-00-BH77_1uM

Organism: Homo sapiens
Source: Harmonizome dataset NIBR DRUG-seq U2OS MoA Box Gene Expression Profiles
Set type: drug perturbation
Association: gene-drug perturbation associations by differential expression of gene following drug perturbation
Measurement: gene expression by RNA-seq

Dose=1uM, 9-benzyl-8-oxo-2-pyridin-3-yl-7H-purine-6-carboxamide (Novartis, 16667923)

Increased expression (3):
FAM50A, NDUFA9, MYL12B

Decreased expression (2):
RPL11, MYL6

Link: https://pubchem.ncbi.nlm.nih.gov/compound/16667923
